Γ2 Ampk Obesity Reduces GSE73436 2
Mus musculus, Enrichr library RNAseq Automatic GEO Signatures Mouse

Study: GSE73436
Set type: genes differentially expressed between conditions of a GEO RNA-seq study

Up-regulated or higher (250):
1110065P20Rik, 1700066M21Rik, Aarsd1, AC245272.1, Acbd5, Actr2, Agpat4, Agrp, Arpc1a, Atp5f1e, Atp5me, Atp5mj, Atp6ap2, Atp6v1e1, AW822252, Bcap29, Bex1, Blmh, Calb1, Cbx3, Cct8, Cdc50a, Cetn3, Chpt1, Cirbp,
Cmpk1, Cnbp, Comt, Cops2, Cox6c, Cox7c-ps1, Coxfa4, Cpe, Creb3, Csnk2a1, Ctsl, Cul4b, Ddc, Dmap1, Dmrtc1a, Dnajc10, Drc1, Dynll2, Dynlt3, Eef1a1, Eef1b2, Efcab10, Eif1ax, Eif2s3x, Eif3e,
Eif3m, Eif4a2, Eif5, Ezr, Fkbp3, Fndc5, Gabra2, Gadd45gip1, Galk2, Gatd3a, Gdi2, Gem, Gfus, Glod4, Gm10076, Gm10288, GM11518, Gm14305, Gm15500, Gm18180, Gm4149, Gm4332, Gm5148, Gm6863, Gm8186,
Gm8355, Gm8624, Gm9385, Gm9794, Gm9892, Golm2, Gpm6a, Gpr27, Gsdme, Gtf2a1, Gxylt1, Hcfc2, Hmgcr, Hmgcs1, Hnrnpa1, Hnrnph2, Hnrnpk, Hs6st2, Hsp90aa1, Hspa5, Impact, Ipo7, Iqcb1, Itfg1, Itgam,
Itih3, Bri3, Laptm4a, Lmbrd1, Lsm5, Luzp2, Ly6h, Mageh1, Marchf1, Marcks, Matr3, Mcts1, Mdh1, Metap2, Mettl23, Micu3, Morf4l1, Mrm1, Mrpl14, Mrpl33, Mrps14, mt-Atp6, mt-Atp8, mt-Co2, mt-Co3,
mt-Nd1, mt-Nd2, mt-Nd3, mt-Nd5, mt-Nd6, Mt1, Mtpn, Naca, Nap1l1, Nap1l2, Nap1l5, Ndufa5, Ndufa6, Ndufb5, Ndufs4, Ndufv1, Nipa1, Npy, Oaz2, Odf2l, Oxct1, Paip1, Pam16, Pcp4, Pecam1,
Pfdn1, Pfdn5, Pgr15l, Pgrmc1, Pkig, Plcl1, Pon2, Prdx1, Psma1, Psmd8, Ptges3, Qdpr, Rab9b, Rbis, Rbm8a, Rcbtb1, Rcn2, Rpl11, Rpl13, Rpl13a, Rpl14, Rpl17, Rpl17-ps9, Rpl19, Rpl22,
Rpl22l1, Rpl23, Rpl23a, Rpl24, Rpl26, Rpl30, Rpl31, Rpl32, Rpl35a, Rpl36, Rpl36-ps12, Rpl36a, Rpl37rt, Rpl38, Rpl39-ps1, Rpl41, Rpl7, Rpl9, Rplp1rt, Rplp2, Rps12-ps3, Rps13-ps1, Rps14, Rps15a, Rps17,
Rps2-ps10, Rps20, Rps23, Rps23-ps1, Rps24, Rps25, Rps26, Rps27, Rps27a, Rps27a-ps3, Rps27rt, Rps28, Rps29, Rps3a1, Rps6, Rrp1, Rtraf, Sec61b, Sec61g, Sem1, Serinc1, Serpini1, Set, Slc49a4, Smarca5,
Snrpe, Srpk2, Srsf5, Rp2, Stx12, Stxbp4, Sucla2, Sytl4, Taf11, Tfam, Thg1l, Thoc1, Timm8b, Tmed5, Tmsb4x, Tomm70a, Tpt1, Txndc15, Txnl1, Uba52, Uqcrh, Usp14, Vapa, Vdac1, Vit

Down-regulated or lower (250):
Plxna1, Arid1a, Tnfsf12, Plekha7, Nptxr, Rreb1, Cand2, Mpp2, Cd44, Ccdc184, Pip4k2b, Scn5a, Nup98, Por, Pbx1, Shisa6, Cspg4, Celf3, Lrrc8a, Arf1, Rint1, Dhrs1, Fzd5, Zmym3, Dynlrb1,
Ssbp3, Tnrc18, Csmd3, Mef2d, Dmwd, Shank1, Phyhip, Ptms, Nrxn3, Cacng3, Tox4, Cfap54, AI846148, Armh3, Spock2, Tbx3, Mapre2, Adgrl1, Got2, Rnf187, Jun, Tet1, 5830417I10Rik, Rab11b, Prrc2a,
Wdtc1, Mid1ip1, Mmachc, Plpp5, Bcl9l, Zdhhc8, Ankfn1, Thbd, Ssbp4, Rad23a, Hsf1, Kmt2b, Sf3b4, Gpr50, Ids, Runx1t1, Drp2, Slc27a1, Pkd1, H4c4, Wdr83os, Zc3h3, Abcg4, Dennd2b, Scamp4,
Myo7a, Nrxn2, Ctxn1, Pcdhgc5, Fastk, Srrm4, Bicra, Nopchap1, Cyb5r3, Clk2, Slc9a1, Faim2, Bcl9, Cacna1a, Scn2b, Ints15, Sf3a1, Steep1, Gtpbp2, Camta2, Nfix, Prrt2, Arhgdia, Mrtfa, Acad9,
B4galt5, Gse1, Aplp2, Atat1, Raver1, Mtf1, Slit2, Trim62, Pcgf2, Pgbd5, Qrich1, Fads2, Ywhae, Tlnrd1, Aplp1, Ptprn, Snrpa, Ubap2l, Ece1, Rasgef1b, Pdlim7, Ncoa5, Coro2b, Arl10, Tubgcp6,
Kmt2a, R3hdm4, Tmem181b-ps, Dagla, Cybrd1, Arhgap33, Ccni, Hid1, Ahdc1, Hspa12a, Sema4g, Lpcat4, Snhg11, Agbl5, GM9864, Zfp93, Gm20775, Slc12a9, Ina, Gapdh, Trp53, Sez6l, Lars2, Rnf169, Atp6v0d1,
Leng8, Dpysl5, Megf8, Tada3, Ift172, Chtf8, Crtc1, Kcna6, Opa3, Ccdc97, Klc2, GM20721, Nlrp5-ps, Snapc2, GM17258, Slc29a2, Slc25a22, C2cd2l, Tbc1d13, Tmem106c, Sdk2, Ddx17, Slc6a1, Sf1, Setd1a,
Arhgap32, Flnb, Srrm2, Pign, Ago2, Cbll1, Gm38356, Tob1, Slc16a2, Peg10, Pabpc1l2b, Nr1d1, Mark4, Sik3, Gng3, Nlgn2, Dnah9, Cnst, Prelp, Lmtk3, Gaa, Irf2bp1, Slc25a37, Pfn1, Tyms,
Mboat7, Fkrp, Cpne5, Reep2, Cic, Cant1, Fkbp1a, Elk1, Dynlt1c, Nynrin, Dnah1, Pofut2, Slitrk3, Tmem72, Atp2b2, Myl6b, Sh2d3c, Timp2, Carmil3, Syngap1, Cdk18, Zfp280d, Xylt1, Ubfd1, Zhx2,
Hspbp1, Atp1a3, Tcf7l2, Shank3, Myadm, Midn, Rnf145, Ssh1, Scn7a, Ermard, Ndst3, Pigs, Numbl, Disp2, Dhrs3, Ptpn9, Cx3cl1, Mest, Fbrs, Notch1, Sec31a, Plppr2, Eif4ebp2, Hyou1, Mapre3
